Organism: Homo sapiens
Source: Enrichr library LINCS L1000 Chem Pert
Set type: genes differentially expressed after treatment with a drug or compound
Resource: https://clue.io/

Up-regulated or higher (109):
- SFTPA2 (surfactant protein A2)
- LUM (lumican)
- CDH11 (cadherin 11)
- TSPAN3 (tetraspanin 3)
- COL5A2 (collagen type V alpha 2 chain)
- PCCB (propionyl-CoA carboxylase subunit beta)
- ECI1 (enoyl-CoA delta isomerase 1)
- CPQ (carboxypeptidase Q)
- GUSBP3 (GUSB pseudogene 3)
- PSMD9 (proteasome 26S subunit, non-ATPase 9)
- SLC34A2 (solute carrier family 34 member 2)
- SCP2 (sterol carrier protein 2)
- ADD3 (adducin 3)
- ASAH1 (N-acylsphingosine amidohydrolase 1)
- SFTPB (surfactant protein B)
- CDKN1C (cyclin dependent kinase inhibitor 1C)
- CTSL (cathepsin L)
- HBE1 (hemoglobin subunit epsilon 1)
- BECN1 (beclin 1)
- DCN (decorin)
- IFITM1 (interferon induced transmembrane protein 1)
- SLIT2 (slit guidance ligand 2)
- C1QTNF3 (C1q and TNF related 3)
- APOE (apolipoprotein E)
- NNT (nicotinamide nucleotide transhydrogenase)
- CLEC7A (C-type lectin domain containing 7A)
- TMSB15A (thymosin beta 15A)
- SLC67A1 (solute carrier family 67 member 1)
- NUCB1 (nucleobindin 1)
- PSMB9 (proteasome 20S subunit beta 9)
- ADGRF5 (adhesion G protein-coupled receptor F5)
- GPNMB (glycoprotein nmb)
- LIMCH1 (LIM and calponin homology domains 1)
- COL11A1 (collagen type XI alpha 1 chain)
- SULF1 (sulfatase 1)
- MDK (midkine)
- PHYH (phytanoyl-CoA 2-hydroxylase)
- LSM5 (LSM5 homolog, U6 small nuclear RNA and mRNA degradation associated)
- EDNRA (endothelin receptor type A)
- RRAGD (Ras related GTP binding D)
- GUSB (glucuronidase beta)
- RBM3 (RNA binding motif protein 3)
- DEFB1 (defensin beta 1)
- SERPING1 (serpin family G member 1)
- NID2 (nidogen 2)
- CREG1 (cellular repressor of E1A stimulated genes 1)
- OGFOD3 (2-oxoglutarate and iron dependent oxygenase domain containing 3)
- MDFIC (MyoD family inhibitor domain containing)
- NTS (neurotensin)
- NDUFB2 (NADH:ubiquinone oxidoreductase subunit B2)
- PTN (pleiotrophin)
- HGF (hepatocyte growth factor)
- SCD5 (stearoyl-CoA desaturase 5)
- CCL4 (C-C motif chemokine ligand 4)
- SHC1 (SHC adaptor protein 1)
- EGR1 (early growth response 1)
- CLEC2B (C-type lectin domain family 2 member B)
- APOBEC3G (apolipoprotein B mRNA editing enzyme catalytic subunit 3G)
- NIBAN1 (niban apoptosis regulator 1)
- CCL8 (C-C motif chemokine ligand 8)
- CTSD (cathepsin D)
- LAMP3 (lysosome associated membrane protein 3)
- SPP1 (secreted phosphoprotein 1)
- SYNGR1 (synaptogyrin 1)
- E2F2 (E2F transcription factor 2)
- COL14A1 (collagen type XIV alpha 1 chain)
- EGFL6 (EGF like domain multiple 6)
- FGF13 (fibroblast growth factor 13)
- ITM2A (integral membrane protein 2A)
- FOLR1 (folate receptor alpha)
- ETV1 (ETS variant transcription factor 1)
- STC1 (stanniocalcin 1)
- GULP1 (GULP PTB domain containing engulfment adaptor 1)
- ZNF264 (zinc finger protein 264)
- WFDC2 (WAP four-disulfide core domain 2)
- RARRES1 (retinoic acid receptor responder 1)
- ADAM12 (ADAM metallopeptidase domain 12)
- CYBA (cytochrome b-245 alpha chain)
- MAN2B1 (mannosidase alpha class 2B member 1)
- HLA-DMA (major histocompatibility complex, class II, DM alpha)
- GPR183 (G protein-coupled receptor 183)
- FMO2 (flavin containing dimethylaniline monoxygenase 2)
- LOC100170939
- TXNIP (thioredoxin interacting protein)
- GALNT12 (polypeptide N-acetylgalactosaminyltransferase 12)
- PRDX4 (peroxiredoxin 4)
- PRSS21 (serine protease 21)
- VAT1 (vesicle amine transport 1)
- KCNJ2 (potassium inwardly rectifying channel subfamily J member 2)
- H2BC12 (H2B clustered histone 12)
- ENPEP (glutamyl aminopeptidase)
- COL1A1 (collagen type I alpha 1 chain)
- PTPRC (protein tyrosine phosphatase receptor type C)
- COL3A1 (collagen type III alpha 1 chain)
- RGS1 (regulator of G protein signaling 1)
- CTSS (cathepsin S)
- COXFA4 (cytochrome c oxidase associated subunit FA4)
- MED13L (mediator complex subunit 13L)
- PLS3 (plastin 3)
- ALDH1A2 (aldehyde dehydrogenase 1 family member A2)
- TCIM (transcriptional and immune response regulator)
- NMU (neuromedin U)
- PRAME (PRAME nuclear receptor transcriptional regulator)
- SLC39A8 (solute carrier family 39 member 8)
- TUSC3 (tumor suppressor candidate 3)
- NDUFA1 (NADH:ubiquinone oxidoreductase subunit A1)
- DUSP1 (dual specificity phosphatase 1)
- PLA1A (phospholipase A1 member A)
- CD47 (CD47 molecule)

Down-regulated or lower (58):
PCNA, SPINK1, ZFP36L1, DLGAP5, SLC5A3, CCNB2, SORL1, TM4SF1, CDC20, CEBPB, SMAD7, SLC7A11, TIMM9, FCGBP, CDK1, TGFBR2, PNP, ARG1, RAPGEF2, AHNAK2, BCL6, MYC, UGCG, S100P, TOP2A,
NOP56, NIT1, HSPA2, TLE1, BTG1, RFTN1, PMP2, PLK1, NUP62, AKR1B10, XBP1, JMJD6, CDC42EP4, ATP1B1, KRT14, IPO13, CA12, NR2F6, IL1R2, CCNA2, TUBB3, POLE2, TUBB4B, DAAM1, MELK,
TXLNA, BLCAP, ITGA6, CEBPA, SERPINB2, NSG1, IGFBP4, HMGCS1

Gene set: LJP007 HEPG2 24H-PHA-767491-10
